Organism: Homo sapiens
Source: Harmonizome dataset LINCS L1000 CMAP CRISPR Knockout Consensus Signatures
Set type: gene perturbation
Association: gene-gene associations by differential expression of gene A following perturbation of gene B
Measurement: gene expression by L1000 assay

Increased expression (249):
GLUL, HPGD, PMP22, S100A2, TIMP3, HOPX, IMPA2, ENPP2, MAP7, IGFBP2, MKNK1, RAPSN, SLCO4A1, HSPB1, FASN, CXCL9, COXFA4L2, S100A7, PRF1, SPARCL1, NFATC3, PPL, TMEM14A, SPRR1B, SERPINB5,
XIC, SERPINF1, LOXL1, KRT16, SERPINB3, CYB5A, TCF4, SDC2, CD14, SERPING1, MMP11, FAM3C, LYPD3, IDO1, RNASE1, TMEM45A, TSKU, KRT17, COL18A1, SELENOP, CD163, SLC29A1, TPSAB1, PCSK6, CHKB,
MSX1, C1QA, SRC, TMEM176B, RHOB, SLC6A8, KRT6A, SREBF1, TMEM259, RXRA, KRT6B, CSK, RHOA, MMP12, SPRR1A, PTK7, SFTPA2, SERPINB4, GZMA, CYFIP1, SLC16A1, PLTP, COL7A1, C1QB, SFTPC,
UBE2S, CDK5RAP3, EGLN3, SH3GLB2, VPS72, CXCL10, MTA1, PAPSS1, LRBA, GZMB, EVA1B, ALDH3A2, PFKL, RAMP1, TNS3, ARHGEF12, SPINK5, C1S, NSMF, KRT1, ACTN4, KCNN4, PTMS, EML3, AKR7A2,
MTUS1, LSS, AGPAT2, HMG20B, PTGES2, PSMD3, TGFBI, GCLC, F12, SLC1A3, CD8A, ACADVL, SPON2, YBX3, P4HTM, SFTPB, APMAP, ALDH1A1, AQP3, ENO2, SIAH2, GLO1, DIO2, COL5A1, RRAGA,
COL3A1, INHBB, CCNL2, FLOT1, ATP11B, SNRNP70, ECI2, GGA1, GZMH, TYMP, PRPF31, CA9, PON3, PPP5C, LGALS8, SPRR2B, BTBD3, PRUNE1, SFN, USP18, GPER1, ACSL5, COL6A2, CST3, CLU,
NEAT1, C1R, CTSH, LPCAT1, PLPP3, NUCB1, MCM5, VKORC1, CASP7, EMP1, KDELR1, SBF1, CD320, ABCB4, CHN1, CD209, TCF12, CYP26B1, EZH2, DNAJA3, TMPRSS11D, MCOLN1, GBP1, GSTA4, FBLN1,
AKT1, GAS2L1, PCOLCE, SRD5A1, COLEC12, BSG, ASPN, CRLF1, ZBED1, TIA1, GJA1, CLIC3, PRMT1, DSP, NUSAP1, RGCC, HSD17B4, FARSA, TMPRSS11E, LY6D, FBLN2, LIMCH1, LAMB2, DNM1, KIF20A,
PDGFRB, RNF130, SRSF1, INSIG2, EXPH5, PGC, MMP14, TOMM40, MEST, BNIP3, MEX3D, KLHDC3, GANAB, NUP188, CCL8, SUB1, COPS7A, LTBP2, GOLIM4, TGM3, ACACA, IL2RB, P4HB, CBX1, TPD52,
CLDND1, COMP, EVL, MYO5C, C4BPA, SLC19A1, F13A1, NIPBL, PRKCZ, SKP2, ELN, TMEM204, HDAC9, TTR, DGS2, CD248, CD34, MMP9, IDH2, CNNM3, PLXND1, GIT1, EIF4G1, CST6

Decreased expression (250):
TFPI2, KCNJ16, CXCL12, PROM1, ARMCX1, LCN2, ADD3, SRPX, PNMA8A, CYP1B1, SORL1, THBS1, CALB1, FEZ1, ANXA1, PTHLH, FBXO11, ADO, TIMM22, BEX4, ARMCX2, OLFM4, C7, LXN, PHLDA1,
S100A11, SFRP1, ANK2, SCG5, PITX3, KCTD12, ADAT1, TSPYL5, CDKN1A, ANXA3, NPY1R, HTRA1, DOK5, XPNPEP1, SLC16A4, PLP1, DEFB1, RPS27L, PADI2, PRKAR2B, IFI27, GPM6B, GSPT2, LGALS3BP, LSM5,
IL6ST, TLR4, GALC, MAP1LC3B, CXCL8, IPO13, MYH10, TCEAL2, SNCA, FHL1, INAVA, OAT, DEFA4, TPK1, KRT19, VCAN, TIGAR, CRISP3, EGR2, CRYAB, SSBP2, ARID4A, PRKCA, PPP1R16B, RGS4,
COG7, FAM171A1, GSTM3, FLRT3, TRIM22, RPS4Y1, BEX1, ATP1A2, MSLN, KCNK12, MT1F, BAMBI, AHR, NPTX2, NIBAN1, STK10, SOX10, HSPA1A, SGCG, ATP8B1, NAP1L2, CEACAM8, DHRS2, GAP43, MMP8,
PELI1, NPIPB3, IFIT1, SERINC5, LGALS3, NUDT4, SGCE, TM4SF1, MICB, CTSS, YPEL5, MAL, FYB1, ICAM2, MT2A, C1orf54, TMEM255A, PTGER4, DLK1, DNAJC6, ERAP2, GLIPR1, SLC12A1, ABCG2, MT1HL1,
LEFTY1, DDX21, LY96, PLK2, AOC1, CRYBG1, NXPE3, MACIR, CYBA, DNAJB4, FCN1, SNAP25, TADA2A, TAC1, MARCKS, SVIL, CTSD, MT1E, MAP9, DDIT3, CSGALNACT2, MT1H, NAP1L3, SSPN, PEG3,
ZBTB10, JAG1, PYCARD, IFI6, PAPSS2, THBS2, TNFAIP3, ST8SIA1, WT1, MT1X, MATN2, MS4A3, TOB1, FRMD4A, RIPK2, ZNF721, ZNF160, SH3GL2, PFDN4, S100P, LILRA2, G3BP2, BST1, DZIP1, YWHAB,
F2RL1, PTK2B, SLC35A3, FST, S100A10, SELL, CLIC5, H2BC5, MYO5A, SP100, RAB11FIP1, CTSG, OPTN, RTCA, ZMAT3, SGK1, PIP4K2C, ANK3, ZFP36L2, MOAP1, MPO, G0S2, MX1, PLEKHB2, ZNF652,
PEG10, ICOS, GLDC, CSGALNACT1, FOLR1, SLC4A4, METTL9, CYBB, GPRC5B, AOX1, FABP7, CHGB, UCHL1, SLC18A1, GDF15, TMEM35A, TIMP4, DCBLD2, NEFH, BCAT1, MGAM, BHLHE41, RBM34, RPS26, RHOBTB1,
RNASE3, GREB1, VNN1, TAGLN3, SMS, UNC45A, MSMB, KLRB1, NOTCH2NLA, MAMLD1, MMP1, PARM1, UMOD, GULP1, STK17A, PRKD1, CDH6, QKI, CRABP1, SPINK1, CLC, HOMER1, COL8A1, RPP38, FGD6

Gene list: SLC52A2
solute carrier family 52 (riboflavin transporter), member 2. This gene encodes a membrane protein which belongs to the riboflavin transporter family. In humans, riboflavin must be obtained by intestinal absorption because it cannot be synthesized by the body. The water-soluble vitamin riboflavin is processed to the coenzymes flavin mononucleotide (FMN) and flavin adenine dinucleotide (FAD) which then act as intermediaries in many cellular metabolic reactions. Paralogous members of the riboflavin transporter gene family are located on chromosomes 17 and 20. Unlike other members of this family, this gene has higher expression in brain tissue than small intestine. Alternative splicing of this gene results in multiple transcript variants encoding the same protein. Mutations in this gene have been associated with Brown-Vialetto-Van Laere syndrome 2 - an autosomal recessive progressive neurologic disorder characterized by deafness, bulbar dysfunction, and axial and limb hypotonia. [provided by RefSeq, Jul 2012] (NCBI Entrez Gene Database, 79581)
Link: https://ncbi.nlm.nih.gov/gene/79581
